Gene set: Cloxacillin (sodium)_AsPC-1
Species: Homo sapiens
Database: Harmonizome dataset Tahoe Therapeutics Tahoe 100M Perturbation Atlas
Description: Cloxacillin (sodium) perturbation in AsPC-1 cell line (Tahoe Therapeutics)
Set type: drug perturbation
Association: gene-drug perturbation associations by differential expression of gene following drug perturbation
Measurement: gene expression by RNA-seq

Increased expression (100):
- MAP4K4 (mitogen-activated protein kinase kinase kinase kinase 4)
- HERC4 (HECT and RLD domain containing E3 ubiquitin protein ligase 4)
- PDLIM5 (PDZ and LIM domain 5)
- AHNAK (AHNAK nucleoprotein)
- HMGA2 (high mobility group AT-hook 2)
- EGFR (epidermal growth factor receptor)
- ITPRID2 (ITPR interacting domain containing 2)
- ZSWIM6 (zinc finger SWIM-type containing 6)
- GREB1L (GREB1 like retinoic acid receptor coactivator)
- INTS6 (integrator complex subunit 6)
- SLC35F3 (solute carrier family 35 member F3)
- EFNA5 (ephrin A5)
- HIVEP2 (HIVEP zinc finger 2)
- PIP4K2A (phosphatidylinositol-5-phosphate 4-kinase type 2 alpha)
- PSD3 (pleckstrin and Sec7 domain containing 3)
- SAMD4A (sterile alpha motif domain containing 4A)
- PPARD (peroxisome proliferator activated receptor delta)
- THSD4 (thrombospondin type 1 domain containing 4)
- RASAL2 (RAS protein activator like 2)
- FMNL2 (formin like 2)
- GLS2 (glutaminase 2)
- MPRIP (myosin phosphatase Rho interacting protein)
- SMURF1 (SMAD specific E3 ubiquitin protein ligase 1)
- ASAP2 (ArfGAP with SH3 domain, ankyrin repeat and PH domain 2)
- LAMA4 (laminin subunit alpha 4)
- DDX60L (DExD/H-box 60 like)
- DOCK5 (dedicator of cytokinesis 5)
- NPSR1 (neuropeptide S receptor 1)
- GBE1 (1,4-alpha-glucan branching enzyme 1)
- AKAP13 (A-kinase anchoring protein 13)
- ACTN4 (actinin alpha 4)
- ABTB3 (ankyrin repeat and BTB domain containing 3)
- BMP6 (bone morphogenetic protein 6)
- ASAP1 (ArfGAP with SH3 domain, ankyrin repeat and PH domain 1)
- ATP2B1 (ATPase plasma membrane Ca2+ transporting 1)
- CHST11 (carbohydrate sulfotransferase 11)
- NRIP1 (nuclear receptor interacting protein 1)
- OGDH (oxoglutarate dehydrogenase)
- AHRR (aryl hydrocarbon receptor repressor)
- LARP4B (La ribonucleoprotein 4B)
- HDAC9 (histone deacetylase 9)
- APBB2 (amyloid beta precursor protein binding family B member 2)
- ETS1 (ETS proto-oncogene 1, transcription factor)
- ZBTB20 (zinc finger and BTB domain containing 20)
- IMMP2L (inner mitochondrial membrane peptidase subunit 2)
- GULP1 (GULP PTB domain containing engulfment adaptor 1)
- FLNB (filamin B)
- NAB1 (NGFI-A binding protein 1)
- TMEM164 (transmembrane protein 164)
- TRIP12 (thyroid hormone receptor interactor 12)
- EHBP1 (EH domain binding protein 1)
- VCAN (versican)
- SRGAP1 (SLIT-ROBO Rho GTPase activating protein 1)
- RCOR1 (REST corepressor 1)
- FNDC3B (fibronectin type III domain containing 3B)
- RABGAP1L (RAB GTPase activating protein 1 like)
- PLEC (plectin)
- RAPH1 (Ras association (RalGDS/AF-6) and pleckstrin homology domains 1)
- PTK2 (protein tyrosine kinase 2)
- TGM2 (transglutaminase 2)
- PITPNC1 (phosphatidylinositol transfer protein cytoplasmic 1)
- PRELID2 (PRELI domain containing 2)
- PDE4D (phosphodiesterase 4D)
- NABP1 (nucleic acid binding protein 1)
- FBXO11 (F-box protein 11)
- SLC22A3 (solute carrier family 22 member 3)
- ZMIZ1 (zinc finger MIZ-type containing 1)
- VCL (vinculin)
- ZCCHC7 (zinc finger CCHC-type containing 7)
- MACF1 (microtubule actin crosslinking factor 1)
- PMM2 (phosphomannomutase 2)
- TGFA (transforming growth factor alpha)
- INPP4B (inositol polyphosphate-4-phosphatase type II B)
- MSN (moesin)
- MAML2 (mastermind like transcriptional coactivator 2)
- RALGPS2 (Ral GEF with PH domain and SH3 binding motif 2)
- SMAD3 (SMAD family member 3)
- CAPRIN2 (caprin family member 2)
- RAD51B (RAD51 paralog B)
- GRB10 (growth factor receptor bound protein 10)
- MOSMO (modulator of smoothened)
- PTPN12 (protein tyrosine phosphatase non-receptor type 12)
- CDK13 (cyclin dependent kinase 13)
- NCOR2 (nuclear receptor corepressor 2)
- LPP (LIM domain containing preferred translocation partner in lipoma)
- THRB (thyroid hormone receptor beta)
- SULF2 (sulfatase 2)
- HNRNPA2B1 (heterogeneous nuclear ribonucleoprotein A2/B1)
- EFNB2 (ephrin B2)
- EIF4G3 (eukaryotic translation initiation factor 4 gamma 3)
- DIAPH2 (diaphanous related formin 2)
- ATP2B4 (ATPase plasma membrane Ca2+ transporting 4)
- EXT1 (exostosin glycosyltransferase 1)
- PRKG1 (protein kinase cGMP-dependent 1)
- SEMA3C (semaphorin 3C)
- MYO5B (myosin VB)
- LHFPL2 (LHFPL tetraspan subfamily member 2)
- APLP2 (amyloid beta precursor like protein 2)
- PICALM (phosphatidylinositol binding clathrin assembly protein)
- HAPSTR1 (HUWE1 associated protein modifying stress responses)

Decreased expression (100):
TMSB10, GAPDH, TPT1, NDRG1, ARPC1B, VIM, LMTK2, PABPC1, PTMA, S100A10, AKAP12, B2M, FTL, ARPC1A, YWHAZ, EIF1, UBC, S100A6, ERRFI1, RPS3, RPS2, TXNRD1, HMGA1, RPL12, TAX1BP1,
RPL37A, RPS13, GOLGA4, RPS8, ITGB1, RPS12, FAM107B, RPL11, RPL35A, RPL31, UBA6, RPLP2, KLK10, RPS6, ESYT2, RPL30, RPLP1, RAB1A, ARL6IP1, S100A11, RPS27, BAIAP2L1, HSP90B1, LDHA, UPP1,
ARPC2, RPL34, RPL26, RPS25, ERO1A, UBE2B, RPL8, EMP1, RIOK3, SQSTM1, TM4SF1, EPS8, RPL36A, CHCHD2, KDM3A, PLAUR, TPM4, RPS23, RPLP0, RPL37, MATR3, FTH1, RPS27A, PGK1, ACTG1,
DSTN, ITGA6, NEK7, NOP58, JMJD1C, AKAP9, NT5C3A, MYL12A, RPL7, MINDY2, RPS24, RPS29, MTDH, LOC112694756, RTN4, SEPTIN7, ACBD3, P4HA1, SNX9, RPL23, SPAG9, RPS16, ITGA2, NAMPT, RICTOR
